Organism: Homo sapiens
Source: Harmonizome dataset NIBR DRUG-seq U2OS MoA Box Gene Expression Profiles
Set type: drug perturbation
Association: gene-drug perturbation associations by differential expression of gene following drug perturbation
Measurement: gene expression by RNA-seq

Decreased expression (1):
- ZNF740 (zinc finger protein 740)

Gene set: BE-73-EJ14_0.1uM
Dose=0.1uM (Novartis)
